BRD-K64058329_-666_A375_6.0_h_10.0_um
Homo sapiens, Harmonizome dataset LINCS L1000 CMAP Signatures of Differentially Expressed Genes for Small Molecules

Set type: small molecule perturbation
Association: gene-small molecule associations by differential expression of gene following small molecule perturbation
Measurement: gene expression by L1000 assay

Increased expression (19):
HMOX1 MGLL SGK1 MAN1A1 MS4A1 MAP4K4 SIK1 PFKFB3 TFF1 RHOQ TPD52L1 TCF4 CD59 CDKN1C IGHM MARCKS AKR1C3 FHL1 GSTA1

Decreased expression (15):
1060P11.3 ACTB ASS1 COL5A2 DPP4 EFEMP1 MRPS31 MXRA5 NMU PLAAT4 PPFIBP1 SCN3A SFRP4 SNHG32 TRIB2
